# ZFYVE1

Organism: Homo sapiens
Source: CM4AI KOLF21J CRISPRi Gene Perturbation Atlas, Harmonizome

Up-regulated genes (278):
AADACL3, AADAT, ABO, ACADL, ACP6, ACVR1B, ADAM29, ADAMTS18, ADAMTSL2, ADAP2, ADIRF, ADRB3, AFG2B, ALG10B, ALX4, AMN, ANXA8, AP5M1, APC, AQP4, ARHGAP15, ARL2BP, ASB12, ASCL5, ASXL1,
ATAD3C, ATG9B, ATP10B, ATP8B3, ATR, AVP, BCL9, BEAN1, BEST3, BET1L, BTC, C20orf144, C6orf89, CABP4, CASS4, CBLN2, CBY2, CCK, CCN5, CCND2, CCR6, CD177, CD48, CDH5, CEP164,
CER1, CFAP43, CFAP69, CIB4, CIMIP7, CKAP5, CLCNKA, CLEC14A, CLRN2, CMTM5, COL11A2, COL15A1, CPHXL2, CPM, CPO, CPQ, CRYBG3, CSMD3, CTPS1, CTSE, CTSF, DDIT3, DDX43, DHRS2, DHRS9,
DIPK1C, DNAAF8, DNAH12, EDDM13, EDN3, EHBP1L1, EYA4, F2RL3, FAM181B, FAM3D, FBXO11, FBXO39, FCRLB, FGF7, FGF8, FITM1, FLI1, FOXD1, FOXG1, FRMPD2, GABRG1, GCSAM, GDF6, GGT1, GJB1,
GLT6D1, GPR179, GRAMD2A, GRIN3A, GRM1, GSDMA, H3C14, HACD1, HAL, HAPLN1, HEATR9, HIGD1C, HLX, HNRNPM, HSF2, IDI2, INHBB, ITPRID1, KCNA7, KCNE4, KCNH3, KCTD17, KIRREL2, KLHL20, KLHL33,
KLK14, KRT12, KRT80, LAT, LDLR, LGSN, LIF, LRATD1, LRRC66, LY6S, MACF1, MAGEC3, MAGIX, MAMLD1, MAPK15, MC1R, MDFIC2, MDGA1, MIER3, MMP20, MNX1, MPIG6B, MSANTD1, MTMR11, MUC5B,
MXD3, MYO1D, MYPN, NAPSA, NCR1, NGF, NPAS4, NPIPB9, NPNT, NT5C3B, NWD1, NXPE1, NXPH4, OAF, OGDHL, OOSP1, OR2V1, OR7D4, OR9Q1, OSGIN1, OTOG, P2RX3, P2RY2, PALD1, PCDHGA1,
PENK, PLIN4, PPA2, PPIP5K2, PRB4, PRDM7, PRDM9, PRICKLE4, PRIM1, PRM1, PRSS53, PTPRQ, RAB40AL, RAB7B, RAX, RERGL, RHOXF1, RIBC1, RNF183, RSPH4A, RTCB, RUMY3, RXFP2, SAXO3, SCARA3,
SDSL, SEC11C, SEC14L2, SECTM1, SEMA3E, SERPINB1, SERPINB8, SERPINE3, SERTM1, SETD5, SFXN3, SIAH3, SLC10A3, SLC16A11, SLC1A2, SLC36A3, SLC39A7, SLC52A1, SLC6A12, SLC6A4, SLCO2A1, SLCO2B1, SMIM38, SMURF2, SNRNP40,
SNTN, SPAAR, SPAG4, STAB2, SULT1A3, SUSD1, SVOP, SYT15, SYTL3, SYTL5, TBX10, TBXA2R, TDRD12, TESK1, THEMIS, THSD1, TIGD3, TLE3, TLR5, TM6SF1, TMEM139, TMEM191C, TMEM275, TMEM40, TMEM88,
TMPRSS11D, TNFRSF11B, TRIB3, TRIM54, TRPC6, TSC22D1, UBE2L5, UBR1, UCN, ULBP3, UNC45B, UNC5C, USH1G, UTS2, VSIG10L2, VSTM5, VXN, WNK4, YY2, ZBED6, ZC2HC1B, ZDHHC2, ZIM3, ZMYND10, ZNF404,
ZNF467, ZNF569, ZNF695
